Larotrectinib sulfate_NCI-H2347
Homo sapiens, Harmonizome dataset Tahoe Therapeutics Tahoe 100M Perturbation Atlas

Larotrectinib sulfate perturbation in NCI-H2347 cell line (Tahoe Therapeutics)

Set type: drug perturbation
Association: gene-drug perturbation associations by differential expression of gene following drug perturbation
Measurement: gene expression by RNA-seq

Increased expression (100):
ITGA2, LAMB3, MYH9, TRIO, GRB10, LAMC2, NDRG1, APLP2, ERRFI1, NAV2, HNRNPA1, SAMD4A, NPM1, LIMCH1, FNDC3B, DSPP, PLEC, VEGFA, PLOD2, MACF1, FBXO32, HSP90AB1, FAM13A, EFNA5, ARRDC3,
CTSB, LPP, MSN, GPRC5A, FLNB, AHNAK, SMAD3, ERO1A, RAI14, PPP1R15A, HNRNPA2B1, HSP90B1, EZR, KDM3A, HSPA8, SLC2A3, BNIP3L, CTNNB1, RPS3, BHLHE40, TMF1, AHNAK2, KTN1, P4HA1, PARP14,
CANX, ZFP36L1, TPM3, HNRNPU, EEF1G, MBOAT2, STAT1, RPL14, ABCA1, FAM107B, PABPC1, UBA6, SPTBN1, UBC, SBF2, HNRNPH1, CALR, KRT18, PGK1, VIM, INPP4B, SEMA3B, SEPTIN9, TMSB4X, HNRNPDL,
CCNY, APP, UPP1, ASPH, PPARD, MAP4K4, BASP1, ATP2B4, PCBP2, SQSTM1, EIF2AK2, ATXN1, SOX4, MYL6, FLNA, DUSP6, ELL2, DDX60, OPTN, PDIA4, FHIT, ITCH, LAMC1, ADAR, CCNG2

Decreased expression (100):
- GAPDH (glyceraldehyde-3-phosphate dehydrogenase)
- POTEF (POTE ankyrin domain family member F)
- TMSB10 (thymosin beta 10)
- RPL35A (ribosomal protein L35a)
- ACTG1 (actin gamma 1)
- HMGA1 (high mobility group AT-hook 1)
- FTL (ferritin light chain)
- HSP90AA1 (heat shock protein 90 alpha family class A member 1)
- TPT1 (tumor protein, translationally-controlled 1)
- HSPA5 (heat shock protein family A (Hsp70) member 5)
- TM4SF1 (transmembrane 4 L six family member 1)
- RPL34 (ribosomal protein L34)
- RPLP1 (ribosomal protein lateral stalk subunit P1)
- S100A6 (S100 calcium binding protein A6)
- CCND1 (cyclin D1)
- ARF1 (ARF GTPase 1)
- STRN3 (striatin 3)
- TBL1XR1 (TBL1X/Y related 1)
- MBNL1 (muscleblind like splicing regulator 1)
- RAB7A (RAB7A, member RAS oncogene family)
- CD55 (CD55 molecule (Cromer blood group))
- ERBIN (erbb2 interacting protein)
- S100A10 (S100 calcium binding protein A10)
- RPL8 (ribosomal protein L8)
- EXT1 (exostosin glycosyltransferase 1)
- RPS24 (ribosomal protein S24)
- SEMA3A (semaphorin 3A)
- RPL30 (ribosomal protein L30)
- LOC112694756 (uncharaterized LOC112694756)
- ALCAM (activated leukocyte cell adhesion molecule)
- SLC38A1 (solute carrier family 38 member 1)
- GNAS (GNAS complex locus)
- RPL23 (ribosomal protein L23)
- MKLN1 (muskelin 1)
- RPLP2 (ribosomal protein lateral stalk subunit P2)
- CRABP2 (cellular retinoic acid binding protein 2)
- EPS8 (EGFR pathway substrate 8, signaling adaptor)
- RPLP0 (ribosomal protein lateral stalk subunit P0)
- ARIH1 (ariadne RBR E3 ubiquitin protein ligase 1)
- USP15 (ubiquitin specific peptidase 15)
- PALLD (palladin, cytoskeletal associated protein)
- HMGB1 (high mobility group box 1)
- CTSD (cathepsin D)
- BLZF1 (basic leucine zipper nuclear factor 1)
- OCLN (occludin)
- PPP2CA (protein phosphatase 2 catalytic subunit alpha)
- GLS2 (glutaminase 2)
- EGR1 (early growth response 1)
- DDX5 (DEAD-box helicase 5)
- HSPB1 (heat shock protein family B (small) member 1)
- TMEM123 (transmembrane protein 123)
- RPS5 (ribosomal protein S5)
- FUT8 (fucosyltransferase 8)
- MAL2 (mal, T cell differentiation protein 2)
- UBE2D3 (ubiquitin conjugating enzyme E2 D3)
- ZNF644 (zinc finger protein 644)
- RHEB (Ras homolog, mTORC1 binding)
- TXNRD1 (thioredoxin reductase 1)
- S100A9 (S100 calcium binding protein A9)
- RLF (RLF zinc finger)
- PEG10 (paternally expressed 10)
- FBXO11 (F-box protein 11)
- FBXO34 (F-box protein 34)
- PPDPF (pancreatic progenitor cell differentiation and proliferation factor)
- IFRD1 (interferon related developmental regulator 1)
- PLAU (plasminogen activator, urokinase)
- RYBP (RING1 and YY1 binding protein)
- WWC1 (WW and C2 domain containing 1)
- GNB1 (G protein subunit beta 1)
- COPB2 (coat protein complex I subunit beta 2)
- RPS25 (ribosomal protein S25)
- RPL28 (ribosomal protein L28)
- OSMR (oncostatin M receptor)
- RPS13 (ribosomal protein S13)
- BRAF (B-Raf proto-oncogene, serine/threonine kinase)
- ZNF207 (zinc finger protein 207)
- NIPBL (NIPBL cohesin loading factor)
- ANKHD1 (ankyrin repeat and KH domain containing 1)
- ZSWIM6 (zinc finger SWIM-type containing 6)
- TJP1 (tight junction protein 1)
- SLC25A36 (solute carrier family 25 member 36)
- KPNB1 (karyopherin subunit beta 1)
- CNOT2 (CCR4-NOT transcription complex subunit 2)
- ZNF292 (zinc finger protein 292)
- VDAC1 (voltage dependent anion channel 1)
- RPS21 (ribosomal protein S21)
- POLR2A (RNA polymerase II subunit A)
- RPS15 (ribosomal protein S15)
- RPS23 (ribosomal protein S23)
- CALM2 (calmodulin 2)
- CSNK1A1 (casein kinase 1 alpha 1)
- LY6E (lymphocyte antigen 6 family member E)
- DEK (DEK proto-oncogene)
- KPNA4 (karyopherin subunit alpha 4)
- RPL9 (ribosomal protein L9)
- RPS19 (ribosomal protein S19)
- PFN1 (profilin 1)
- RPL31 (ribosomal protein L31)
- OSBPL3 (oxysterol binding protein like 3)
- CERT1 (ceramide transporter 1)
